CPD003 PC3 6H-azlocillin sodium salt-10.0
Homo sapiens, Enrichr library LINCS L1000 Chem Pert

Set type: genes differentially expressed after treatment with a drug or compound
Resource: https://clue.io/

Up-regulated or higher (34):
- ADAMTS2 (ADAM metallopeptidase with thrombospondin type 1 motif 2)
- AKR1C1 (aldo-keto reductase family 1 member C1)
- AKT3 (AKT serine/threonine kinase 3)
- AMZ2 (archaelysin family metallopeptidase 2)
- AP1M2 (adaptor related protein complex 1 subunit mu 2)
- APOC4 (apolipoprotein C4)
- ATP2A3 (ATPase sarcoplasmic/endoplasmic reticulum Ca2+ transporting 3)
- BABAM2 (BRISC and BRCA1 A complex member 2)
- BCAT1 (branched chain amino acid transaminase 1)
- C2 (complement C2)
- CACNB1 (calcium voltage-gated channel auxiliary subunit beta 1)
- CBX8 (chromobox 8)
- CCDC33 (coiled-coil domain containing 33)
- CCDC40 (coiled-coil domain 40 molecular ruler complex subunit)
- CCHCR1 (coiled-coil alpha-helical rod protein 1)
- CCL18 (C-C motif chemokine ligand 18)
- CELF2 (CUGBP Elav-like family member 2)
- CEP83 (centrosomal protein 83)
- CIB2 (calcium and integrin binding family member 2)
- DCP1A (decapping mRNA 1A)
- DCPS (decapping enzyme, scavenger)
- DICER1 (dicer 1, ribonuclease III)
- EGOT (eosinophil granule ontogeny transcript)
- EPOR (erythropoietin receptor)
- ERG (ETS transcription factor ERG)
- ERLIN1 (ER lipid raft associated 1)
- ESRP2 (epithelial splicing regulatory protein 2)
- FXYD5 (FXYD domain containing ion transport regulator 5)
- GFAP (glial fibrillary acidic protein)
- HNRNPL (heterogeneous nuclear ribonucleoprotein L)
- PLP2 (proteolipid protein 2)
- PPP2R3C (protein phosphatase 2 regulatory subunit B''gamma)
- PUM2 (pumilio RNA binding family member 2)
- SOX11 (SRY-box transcription factor 11)

Down-regulated or lower (41):
- CEP104 (centrosomal protein 104)
- QKI (QKI, KH domain containing RNA binding)
- DR1 (down-regulator of transcription 1)
- MLEC (malectin)
- LOC100499177
- EPS8L1 (EPS8 signaling adaptor L1)
- IL16 (interleukin 16)
- RBKS (ribokinase)
- HAVCR1 (hepatitis A virus cellular receptor 1)
- STUM (stum, mechanosensory transduction mediator homolog)
- DCAF11 (DDB1 and CUL4 associated factor 11)
- NRXN3 (neurexin 3)
- HUNK (hormonally up-regulated Neu-associated kinase)
- NTRK2 (neurotrophic receptor tyrosine kinase 2)
- ARID4B (AT-rich interaction domain 4B)
- C1QA (complement C1q A chain)
- HSPG2 (heparan sulfate proteoglycan 2)
- RTN3 (reticulon 3)
- UTP14A (UTP14A small subunit processome component)
- ACLY (ATP citrate lyase)
- MBNL1 (muscleblind like splicing regulator 1)
- ANK1 (ankyrin 1)
- DTNA (dystrobrevin alpha)
- ATP6V0A1 (ATPase H+ transporting V0 subunit a1)
- NOX4 (NADPH oxidase 4)
- TFCP2 (transcription factor CP2)
- CCND2 (cyclin D2)
- IGF1R (insulin like growth factor 1 receptor)
- COPS8 (COP9 signalosome subunit 8)
- HUS1 (HUS1 checkpoint clamp component)
- TG (thyroglobulin)
- MCTP1 (multiple C2 and transmembrane domain containing 1)
- TM4SF1 (transmembrane 4 L six family member 1)
- TOMM34 (translocase of outer mitochondrial membrane 34)
- GABPB1 (GA binding protein transcription factor subunit beta 1)
- CEP85 (centrosomal protein 85)
- COPS7B (COP9 signalosome subunit 7B)
- LMO4 (LIM domain only 4)
- PPP6R1 (protein phosphatase 6 regulatory subunit 1)
- NCAPD2 (non-SMC condensin I complex subunit D2)
- ADRA1A (adrenoceptor alpha 1A)
